Organism: Homo sapiens
Source: Enrichr library LINCS L1000 Chem Pert
Set type: genes differentially expressed after treatment with a drug or compound
Resource: https://clue.io/

Up-regulated or higher (34):
- MELK (maternal embryonic leucine zipper kinase)
- INVS (inversin)
- ANK1 (ankyrin 1)
- FEZ2 (fasciculation and elongation protein zeta 2)
- AASS (aminoadipate-semialdehyde synthase)
- PPP1R17 (protein phosphatase 1 regulatory subunit 17)
- DTNA (dystrobrevin alpha)
- HAVCR1 (hepatitis A virus cellular receptor 1)
- DTL (denticleless E3 ubiquitin protein ligase adapter)
- ALDH18A1 (aldehyde dehydrogenase 18 family member A1)
- HSP90B1 (heat shock protein 90 beta family member 1)
- HSPH1 (heat shock protein family H (Hsp110) member 1)
- DICER1 (dicer 1, ribonuclease III)
- ZNF586 (zinc finger protein 586)
- RNF34 (ring finger protein 34)
- LOXL1 (lysyl oxidase like 1)
- ALDOB (aldolase, fructose-bisphosphate B)
- HCG4B (HLA complex group 4B)
- FOXF1 (forkhead box F1)
- DNAJC4 (DnaJ heat shock protein family (Hsp40) member C4)
- MBNL1 (muscleblind like splicing regulator 1)
- AMZ2 (archaelysin family metallopeptidase 2)
- DBH (dopamine beta-hydroxylase)
- CASKIN2 (CASK interacting protein 2)
- SYNGR3 (synaptogyrin 3)
- SCRN1 (secernin 1)
- TRPM3 (transient receptor potential cation channel subfamily M member 3)
- PTK2B (protein tyrosine kinase 2 beta)
- MAOB (monoamine oxidase B)
- PRY (PTPN13 like Y-linked)
- AMT (aminomethyltransferase)
- CCR3 (C-C motif chemokine receptor 3)
- IGHM (immunoglobulin heavy constant mu)
- EML3 (EMAP like 3)

Down-regulated or lower (34):
ZRSR2 APOA1 CA5BP1 NET1 ARID4B ZNRF4 ZNF79 ATXN2L PLEKHH3 ZSCAN16 FBXO11 BCL6 P2RY2 ZYX C1QB ZP2 CENPS CALY ZNHIT1 GGCX ZPBP ATP8B2 ZNF839 ZSCAN12 CDKN2A
SGF29 ZZEF1 OR10J1 APOC4 HCN2 BBS7 IGF1R ZNF93 ZNF84

Gene list: CPC009 VCAP 6H-BRD-K42499654-10.0
